Organism: Homo sapiens
Source: Enrichr library RummaGEO DrugPerturbations 2025
Set type: genes differentially expressed after treatment with a drug or compound
Resource: https://rummageo.com/

Up-regulated or higher (183):
CRYZ, XAGE1A, PPP3CA, RGPD2, PRKAG2, FOSL2, RBM10, GLI3, KLHL7, SLCO1B3, PRDM6, IGSF9B, RHOQ, FNDC4, CDON, TMBIM4, DGKI, HECW1, SKAP2, SGPP1, AK3, SFMBT2, LRFN4, USP51, FZD1,
MOCS1, MARCKS, RFK, AASS, MMP1, DPY19L2, ABCD4, GALC, C1GALT1, ANKMY2, IL13RA2, TP53BP1, HNRNPC, LRRK2, CACNA2D4, ZNF711, TMOD2, ARHGEF28, GPR65, LDHB, ZFHX4, CCL2, PCDHB7, SNAPC1, HHIPL2,
TNFSF13, TNFAIP2, NUDT4, ZBED3, MTURN, GPC6, SMARCA1, FOCAD, HPSE, SNX13, FN1, PDE4D, MTPN, RNF216, PGAP4, QPCT, BACE1, RRAGA, C1GALT1C1, DPYSL2, CARD6, UPK3B, MEIS2, TLCD5, POC1B-GALNT4,
COG5, SSC4D, WIPF1, MAPRE2, SMAD9, CYFIP2, PCDHGB5, A4GALT, TMEM248, EEPD1, A1BG, RAB31, UGT8, KLHL32, CD163L1, BLMH, ALDH1A3, MOXD1, GSDME, NLRP1, SLC4A7, SMARCA2, TCEAL4, ST8SIA4, PLAT,
CTSO, COMMD3-BMI1, TGFB1I1, ZNF655, HSPA12A, PLCL2, DRC11, INAFM2, LY6K, PRUNE2, MAGEB17, TTC39B, LARP6, GSC, CREB3L2, SLTM, PCDHGB2, SLC44A5, GNAI1, BCAS3, GNA12, PLCB4, TSPAN13, EVL, GSTZ1,
LTBP1, FBN1, SIAE, DOK1, TSLP, FKBP9, PSIP1, HDLBP, RPS6KA6, IGFBP1, TPK1, GNPTAB, ZNF277, DOCK2, BCL11B, NAMPT, SYPL1, PBX1, FUT8, AP3S1, ITGB3, ACSL5, KLHL9, CACNA2D1, LAMB1,
GNG11, SESN3, CCND2, LRRC61, SEPTIN2, PLPP3, TOMM7, CRACDL, GSPT2, CRIM1, TMEM140, RPS25, SMPX, SHH, CNTLN, SORBS2, SH3BGRL, POM121, RTL8B, ANKRD29, FYRD1, UMAD1, RASA3, TUSC1, PIP4K2A,
SCRN1, FSTL1, COA1, BCHE, RPS6, LMBR1, SRI, ADAMTSL1

Down-regulated or lower (232):
RNF150, FUOM, RMI2, EPB41L4B, CALM2, NPTX1, ZNRF3, SLC6A20, DLX6, GMPS, TMEM107, RSL24D1, ZNF879, ZNF519, DLC1, HCN2, NID1, CGREF1, GPR12, EPB41L3, KRT39, FADS2, ICE2, HMG20A, RCC2,
ZDHHC11, CCT8, PPARGC1A, SH3BP5, TMEM38A, EIF4G1, ST7L, WDR74, RNF125, DMBX1, ZNF469, MEPE, CELSR2, GLCE, MACROH2A1, MRFAP1L1, ZNF135, ADCY1, ZDBF2, ITPRIPL2, L1CAM, ELL2, NAPG, ZFAND6, CPNE1,
CSDE1, SLC36A1, OLFM1, GPRIN1, PLAGL1, ZFP37, FZD9, CDK5R1, ZIK1, CPM, KRT20, GJD3, IRAG1, EIF5A2, DIPK1B, HERC5, MVB12B, SRPX2, IQCB1, CXCL9, BRD9, SULT4A1, SFRP1, EIF2AK4, MCM3AP,
GNAI3, RRP1B, RAB7A, HCLS1, GGT5, NEK4, MPP2, UBL7, BEND4, EGFL7, EIF3J, C8orf48, CSK, AHCYL1, CRABP1, SIN3A, FANCA, DCAF16, MALRD1, RAD23B, HLTF, RIMBP3C, KRT81, JPT2, WDR3,
HSPA2, COG4, ELMO2, KRT23, KCTD5, DUSP10, GLYR1, XPO5, NSUN2, ZNF880, RBM22, SLFN12, ITCH, BDNF, FOXD1, FOXB1, LRRC3, ABAT, PALM, NKX6-1, RASGRF1, RAP1A, HOXB8, LRRC57, EPOP,
SLC34A1, WDR17, RASSF3, CEP72, GATA2, CHSY3, NUP188, CACNG6, SYNM, ATP1A4, EDC3, TRAM1L1, TGM7, ZNF214, LDAF1, OR3A1, DNAJA4, RUNDC3B, ZNF75A, SRD5A1, SARS1, RAB12, OR3A2, HSFX1, KRTAP3-1,
SNUPN, CORO1A, IL4R, ZNF677, ZNF502, KCNF1, SNAP23, CDK15, SCAMP2, MAN1A2, IGF2, HOXB7, TMEM135, MAGI1, SLC6A11, ZNF354C, CLINT1, TBX20, SMIM17, CELF2, ZC3H18, CCND1, CLPX, KERA, ARID5B,
TENT5C, TYW2, AKR1E2, SCAF4, SEMA7A, FBLN2, ZNF518B, LIPH, NCAPH2, C6orf15, TSPYL5, KCNB2, MLXIPL, GGTLC1, RAB27A, RSPO4, ZDHHC7, MMP9, WDR5, CACNG4, LRRC10B, GRIN2D, CPSF7, SLC25A24, DRC4,
TENT4A, DNAH3, HENMT1, HOXD4, ZNF560, SREBF1, WWTR1, GTF2H2C_2, RANBP9, NHS, RIPOR1, TOP1, ZFP3, RNF141, TLDC2, U2AF1, SMOC1, ZNF454, MCCC2, PDGFB, MORF4L1, FOXJ1, PACSIN2, ETFA, FAM81A,
PLRG1, UBQLN1, FAM90A1, ZDHHC11B, KIRREL2, LDHA, ECEL1

Gene list: GSE239844 1 V 12 CRIZOTINIB HUMAN
Study: GSE239844
